Organism: Homo sapiens
Source: Enrichr library LINCS L1000 Chem Pert
Set type: genes differentially expressed after treatment with a drug or compound
Resource: https://clue.io/

Up-regulated or higher (66):
- ADGRB1 (adhesion G protein-coupled receptor B1)
- ADH5 (alcohol dehydrogenase 5 (class III), chi polypeptide)
- AKAP13 (A-kinase anchoring protein 13)
- ALDH1L1 (aldehyde dehydrogenase 1 family member L1)
- ANKRD49 (ankyrin repeat domain 49)
- ARID5A (AT-rich interaction domain 5A)
- ASGR1 (asialoglycoprotein receptor 1)
- ASRGL1 (asparaginase and isoaspartyl peptidase 1)
- ATP2A3 (ATPase sarcoplasmic/endoplasmic reticulum Ca2+ transporting 3)
- BAHD1 (bromo adjacent homology domain containing 1)
- BLVRA (biliverdin reductase A)
- BTBD7 (BTB domain containing 7)
- BTF3P11 (basic transcription factor 3 pseudogene 11)
- C2CD2L (C2CD2 like)
- C2CD5 (C2 calcium dependent domain containing 5)
- C5 (complement C5)
- C6orf120 (chromosome 6 open reading frame 120)
- CASP6 (caspase 6)
- CAT (catalase)
- CBLL1 (Cbl proto-oncogene like 1)
- CCDC85B (coiled-coil domain containing 85B)
- CCL25 (C-C motif chemokine ligand 25)
- CD55 (CD55 molecule (Cromer blood group))
- CDHR1 (cadherin related family member 1)
- CEP76 (centrosomal protein 76)
- CLDN18 (claudin 18)
- COG2 (component of oligomeric golgi complex 2)
- COL4A3 (collagen type IV alpha 3 chain)
- COL8A2 (collagen type VIII alpha 2 chain)
- COMMD4 (COMM domain containing 4)
- CPA4 (carboxypeptidase A4)
- CROCC (ciliary rootlet coiled-coil, rootletin)
- CTF1 (cardiotrophin 1)
- CYP2W1 (cytochrome P450 family 2 subfamily W member 1)
- DCAF10 (DDB1 and CUL4 associated factor 10)
- DLGAP4 (DLG associated protein 4)
- DRD2 (dopamine receptor D2)
- DTNA (dystrobrevin alpha)
- DYNC2LI1 (dynein cytoplasmic 2 light intermediate chain 1)
- EEF1D (eukaryotic translation elongation factor 1 delta)
- ELP3 (elongator acetyltransferase complex subunit 3)
- EPOR (erythropoietin receptor)
- ERLIN1 (ER lipid raft associated 1)
- FXR1 (FMR1 autosomal homolog 1)
- GPD2 (glycerol-3-phosphate dehydrogenase 2)
- GREM2 (gremlin 2, DAN family BMP antagonist)
- GRID2 (glutamate ionotropic receptor delta type subunit 2)
- HAVCR1 (hepatitis A virus cellular receptor 1)
- HFE (homeostatic iron regulator)
- HHLA1 (HHLA1 neighbor of OC90)
- HSD17B11 (hydroxysteroid 17-beta dehydrogenase 11)
- IPO13 (importin 13)
- JUN (Jun proto-oncogene, AP-1 transcription factor subunit)
- MVB12B (multivesicular body subunit 12B)
- NFIB (nuclear factor I B)
- P4HA2 (prolyl 4-hydroxylase subunit alpha 2)
- PPARG (peroxisome proliferator activated receptor gamma)
- RASA1 (RAS p21 protein activator 1)
- RBM15B (RNA binding motif protein 15B)
- SNCA (synuclein alpha)
- STX1A (syntaxin 1A)
- STXBP2 (syntaxin binding protein 2)
- TUBB6 (tubulin beta 6 class V)
- ZNF821 (zinc finger protein 821)
- ZNF83 (zinc finger protein 83)
- ZNF862 (zinc finger protein 862)

Down-regulated or lower (85):
- ABCA5 (ATP binding cassette subfamily A member 5)
- ABCA6 (ATP binding cassette subfamily A member 6)
- ABCB6 (ATP binding cassette subfamily B member 6 (LAN blood group))
- ABCE1 (ATP binding cassette subfamily E member 1)
- ACAA2 (acetyl-CoA acyltransferase 2)
- ADAM17 (ADAM metallopeptidase domain 17)
- ADRA1A (adrenoceptor alpha 1A)
- AKAP13 (A-kinase anchoring protein 13)
- ANK2 (ankyrin 2)
- APOA1 (apolipoprotein A1)
- AREG (amphiregulin)
- ASGR2 (asialoglycoprotein receptor 2)
- ATP5F1D (ATP synthase F1 subunit delta)
- ATP5MJ (ATP synthase membrane subunit j)
- ATP6V0E1 (ATPase H+ transporting V0 subunit e1)
- BBS4 (Bardet-Biedl syndrome 4)
- BTD (biotinidase)
- CACNA1I (calcium voltage-gated channel subunit alpha1 I)
- CALU (calumenin)
- CAPN10 (calpain 10)
- CASP1 (caspase 1)
- CCP110 (centriolar coiled-coil protein 110)
- CD40 (CD40 molecule)
- CDK10 (cyclin dependent kinase 10)
- CILP (cartilage intermediate layer protein)
- COL10A1 (collagen type X alpha 1 chain)
- COL16A1 (collagen type XVI alpha 1 chain)
- COMMD8 (COMM domain containing 8)
- COPZ1 (coat protein complex I subunit zeta 1)
- CPSF4 (cleavage and polyadenylation specific factor 4)
- CUL4B (cullin 4B)
- DCAF11 (DDB1 and CUL4 associated factor 11)
- DTNB (dystrobrevin beta)
- DTX2 (deltex E3 ubiquitin ligase 2)
- ECEL1 (endothelin converting enzyme like 1)
- ERBIN (erbb2 interacting protein)
- EYA2 (EYA transcriptional coactivator and phosphatase 2)
- FHL2 (four and a half LIM domains 2)
- FXYD7 (FXYD domain containing ion transport regulator 7)
- G6PC2 (glucose-6-phosphatase catalytic subunit 2)
- H2AC16 (H2A clustered histone 16)
- HOXB8 (homeobox B8)
- HSPG2 (heparan sulfate proteoglycan 2)
- HUNK (hormonally up-regulated Neu-associated kinase)
- IFNW1 (interferon omega 1)
- IGF1R (insulin like growth factor 1 receptor)
- IL16 (interleukin 16)
- IPO7 (importin 7)
- IPO9 (importin 9)
- ITIH4 (inter-alpha-trypsin inhibitor heavy chain 4)
- JMJD6 (jumonji domain containing 6, arginine demethylase and lysine hydroxylase)
- KCNA6 (potassium voltage-gated channel subfamily A member 6)
- KLK13 (kallikrein related peptidase 13)
- KRT6A (keratin 6A)
- LARP1 (La ribonucleoprotein 1, translational regulator)
- LDB3 (LIM domain binding 3)
- MAPRE3 (microtubule associated protein RP/EB family member 3)
- MOG (myelin oligodendrocyte glycoprotein)
- MTCL1 (microtubule crosslinking factor 1)
- NCK2 (NCK adaptor protein 2)
- NOX4 (NADPH oxidase 4)
- NRXN2 (neurexin 2)
- NUP188 (nucleoporin 188)
- OR10J1 (olfactory receptor family 10 subfamily J member 1)
- P2RY13 (purinergic receptor P2Y13)
- PKLR (pyruvate kinase L/R)
- PLEKHH3 (pleckstrin homology, MyTH4 and FERM domain containing H3)
- POU4F3 (POU class 4 homeobox 3)
- PPIL2 (peptidylprolyl isomerase like 2)
- PRAMEF11 (PRAME family member 11)
- PRAMEF12 (PRAME family member 12)
- PUF60 (poly(U) binding splicing factor 60)
- RAB3GAP2 (RAB3 GTPase activating non-catalytic protein subunit 2)
- REEP4 (receptor accessory protein 4)
- RENBP (renin binding protein)
- SNX11 (sorting nexin 11)
- TBC1D1 (TBC1 domain family member 1)
- TBC1D9 (TBC1 domain family member 9)
- TLR5 (toll like receptor 5)
- TSKU (tsukushi, small leucine rich proteoglycan)
- WNT7A (Wnt family member 7A)
- WSB1 (WD repeat and SOCS box containing 1)
- WSB2 (WD repeat and SOCS box containing 2)
- ZNF586 (zinc finger protein 586)
- ZSCAN18 (zinc finger and SCAN domain containing 18)

Gene set: CPC006 NCIH1836 6H-BRD-K64642496-40.0
